PHAF1
Homo sapiens, Harmonizome dataset CM4AI KOLF21J CRISPRi Gene Perturbation Atlas

phagophore assembly factor 1 (NCBI Entrez Gene Database, 80262)

Set type: gene perturbation
Association: gene-gene perturbation associations by differential expression of gene A following perturbation of gene B
Measurement: gene expression by RNA-seq

Increased expression (237):
PCDHA5, SLC46A2, ENTHD1, AKR1C2, ADRB2, GFRA3, CASP5, MBD3L3, PLCH2, CEP295NL, SLC26A1, SLC26A9, MS4A4E, ACOT2, ARHGDIG, NRN1, PDILT, GPR6, NDRG1, SIX3, ALB, OR1I1, TNFSF10, TNIP3, CHRNA10,
TMEM132C, SSH2, ALDH8A1, RNASE9, DSPP, GALP, PSD2, NPC1L1, AIPL1, TSHZ1, ACVRL1, ARSF, REN, UNC45B, UBE2U, SFTPB, BHLHE40, LRRC10B, RGPD3, RLN3, NEUROD2, TMEM276-ZFTRAF1, COXFA4L3, CATSPERZ, WDR97,
H2BC1, SELE, TYROBP, SRGN, TBC1D3L, OR6F1, UGT1A10, TMEM225B, UBE2L5, MYMK, SPATA31G1, SPATA31H1, TEX53, ZNF606-AS1, IFT70A, C8orf90, LOC124903233, OR52P1, SMIM31, USP49, ASB5, PIWIL3, C1QTNF9, TBX3, SLC9A3,
ULBP1, SCN10A, HPR, DAO, TNFRSF14, NPFF, PLB1, PLEK2, ASB4, C10orf53, MYL10, OR51M1, UGT2B4, VSIG2, TBX10, C15orf62, ARL14EPL, VIT, C5orf46, CXCR6, TDRD15, CALML6, DNAJC22, NPFFR1, CCDC27,
EVPLL, CCL15, KCNS1, KLK15, IGF2, NUTM2B, LRRC15, ITGB7, PXT1, ITGB2, CPA1, TAPBPL, KIF4B, PRSS57, PRSS54, GCOM1, KLHL1, HCRT, CEBPE, LRTM2, NXNL1, CCL27, MYF6, GFI1B, KLF1,
APOD, APOH, SLC7A9, OR9Q1, BPIFB1, KRT13, CALHM3, GCM2, ASCL3, MEIS1, IFNE, LAMB4, TGM3, PADI6, CXorf58, CNGB1, C22orf31, SLC17A6, MMP12, MMP13, SHISA3, GOLGA8O, GOLGA8T, AOC1, LPA,
VWC2L, TMEM156, SLC25A34, CETP, LY6G6D, GALNT15, DEFB135, TMEM247, CRHBP, NAT16, SERPINB2, SERPINB8, TF, CD80, PSD4, OR2A14, SLC5A2, TEAD2, BCKDK, CPLX1, GPR155, NPIPA2, LNX2, MET, TARS3,
SLCO5A1, SLCO1B1, ATPAF1, URB1, SAP30L, KIF11, BIRC6, LYG2, ZNF792, TRIQK, RAB36, NPIPB15, UBE2A, RXYLT1, TKFC, USP33, ZNF415, PRTG, VSTM2A, TMEM86A, SLC25A21, ZNF718, C1orf54, TTLL1, SRGAP2,
BRMS1L, PRH2, ZMYND15, TMEM217, SMPD3, H3C6, CASR, ARHGEF28, NOXRED1, ARSA, SPAM1, IDO2, PNPO, NOD2, IQCJ, CARD6, WNK2, B3GNT2, PAM, ACHE, PICK1, VPS13B, MLX, ZNF449, SSH3,
LRWD1, ORC5, ACTN1, ADAMTSL3, POLR1D, MMP15, SLITRK5, CRK, EHBP1, TUBB3, TK1, RNF10

Decreased expression (96):
COPS9 PRODH PRDM12 ZNF467 KIF19 NKPD1 BIN2 OR14A16 CEACAM19 GABRD SLC9C2 PTH2 TKTL1 PTH1R PCDHGA9 LTB4R2 TAF9B TMEM233 KCNG2 ACTL10 CFAP74 PKD1L1 HSD17B13 IL21R CLEC6A
ADCY4 C11orf16 C1orf105 LHCGR C4orf33 AXIN2 TMEM14B RANBP1 RPL13 GOSR1 BCL2L1 MAP4K1 AGA-DT SLC25A28 CDKL4 SIAH2 FOXL2 JAKMIP1 ZNF124 ZNF114 FAM78B ITGAV ZNF320 NXF1 LUZP1
MDH1B RAD54B ZNF774 OXCT1 CIAO2A BCL9 UHRF1 ERICH1 RPS14 DNAAF11 PPT1 CER1 BTN3A3 GAPDHS TCERG1 SLC13A5 ODAD1 PEBP4 TMEM160 SEC13 COX6B1 SMPDL3B SPIB TNNI3K TMEM87B
TRMT5 PRRT1 SNN PCDH17 ZNF620 DDX24 KIRREL3 ABCA2 NDUFB11 PCSK6 ITGA7 AAGAB ZNF284 CEP128 TBC1D5 ZFP69B STK36 SHANK2 TSEN2 PDIA4 LRRC34
